Set: CPC017 HT29 6H-angiogenesis inhibitor-10.0
Species: Homo sapiens
Database: Enrichr library LINCS L1000 Chem Pert
Set type: genes differentially expressed after treatment with a drug or compound
Resource: https://clue.io/

Up-regulated or higher (47):
RBMX DDX49 FBXW10B CEP290 CLCNKB AASS APEH DDIT4 SEC22B ATOSB HTATSF1 CAPZA2 ALDH3A2 HBB EPHA3 DEPDC5 GDI2 HOMER2 SH3BP5 SHTN1 DCAF11 DNAI2 DLEC1 ALMS1 BAZ2A
APMAP CCHCR1 IFNA2 BSPRY NREP FBXO9 ARL8B ARMC1 CTBP2 ARHGAP28 CDC40 FAM149B1 AIF1 ITGA8 HLA-DRA ATP5F1D HNRNPL GTSE1 APOE KNL1 XPO7 PTPRC

Down-regulated or lower (71):
- ZSCAN5A (zinc finger and SCAN domain containing 5A)
- CRYZ (crystallin zeta)
- ANKRD2 (ankyrin repeat domain 2)
- GPLD1 (glycosylphosphatidylinositol specific phospholipase D1)
- ARMC8 (armadillo repeat containing 8)
- DENR (density regulated re-initiation and release factor)
- DEGS1 (delta 4-desaturase, sphingolipid 1)
- ANK1 (ankyrin 1)
- ZSWIM1 (zinc finger SWIM-type containing 1)
- SACK1E (scaffolding CK1 anchoring protein E)
- FRAT2 (FRAT regulator of Wnt signaling pathway 2)
- EIF4G1 (eukaryotic translation initiation factor 4 gamma 1)
- NPRL2 (NPR2 like, GATOR1 complex subunit)
- ZSCAN18 (zinc finger and SCAN domain containing 18)
- CAPN1 (calpain 1)
- COL5A1 (collagen type V alpha 1 chain)
- ADCY3 (adenylate cyclase 3)
- APAF1 (apoptotic peptidase activating factor 1)
- CIC (capicua transcriptional repressor)
- APPBP2 (amyloid beta precursor protein binding protein 2)
- CDH18 (cadherin 18)
- GPER1 (G protein-coupled estrogen receptor 1)
- PSME2 (proteasome activator subunit 2)
- GTF2A1 (general transcription factor IIA subunit 1)
- TGFBR2 (transforming growth factor beta receptor 2)
- LSR (lipolysis stimulated lipoprotein receptor)
- FIS1 (fission, mitochondrial 1)
- CD84 (CD84 molecule)
- ZSCAN2 (zinc finger and SCAN domain containing 2)
- CHIC2 (cysteine rich hydrophobic domain 2)
- CENPA (centromere protein A)
- OXCT1 (3-oxoacid CoA-transferase 1)
- ITGB5 (integrin subunit beta 5)
- NRIP1 (nuclear receptor interacting protein 1)
- ATM (ATM serine/threonine kinase)
- AOAH (acyloxyacyl hydrolase)
- RECK (reversion inducing cysteine rich protein with kazal motifs)
- BTN3A1 (butyrophilin subfamily 3 member A1)
- RPN1 (ribophorin I)
- ATP5MJ (ATP synthase membrane subunit j)
- ARHGDIB (Rho GDP dissociation inhibitor beta)
- TFDP1 (transcription factor Dp-1)
- CDKL5 (cyclin dependent kinase like 5)
- GZMH (granzyme H)
- ARF6 (ARF GTPase 6)
- ASB1 (ankyrin repeat and SOCS box containing 1)
- C2CD2 (C2 calcium dependent domain containing 2)
- GATA3 (GATA binding protein 3)
- COPS8 (COP9 signalosome subunit 8)
- FCAR (Fc alpha receptor)
- DDX19A (DEAD-box helicase 19A)
- RASA1 (RAS p21 protein activator 1)
- CLDN9 (claudin 9)
- CD47 (CD47 molecule)
- DHX38 (DEAH-box helicase 38)
- WASF3 (WASP family member 3)
- CORO1A (coronin 1A)
- ACOT13 (acyl-CoA thioesterase 13)
- MAPKAPK2 (MAPK activated protein kinase 2)
- TIMM17B (translocase of inner mitochondrial membrane 17B)
- STAT5B (signal transducer and activator of transcription 5B)
- COL4A6 (collagen type IV alpha 6 chain)
- KIFBP (kinesin family binding protein)
- DAXX (death domain associated protein)
- CD86 (CD86 molecule)
- COMT (catechol-O-methyltransferase)
- CTSE (cathepsin E)
- ARHGEF40 (Rho guanine nucleotide exchange factor 40)
- PLCB3 (phospholipase C beta 3)
- ANKRD27 (ankyrin repeat domain 27)
- GPATCH3 (G-patch domain containing 3)
